Balsalazide (sodium hydrate)_SW480
Homo sapiens, Harmonizome dataset Tahoe Therapeutics Tahoe 100M Perturbation Atlas

Balsalazide (sodium hydrate) perturbation in SW480 cell line (Tahoe Therapeutics)

Set type: drug perturbation
Association: gene-drug perturbation associations by differential expression of gene following drug perturbation
Measurement: gene expression by RNA-seq

Increased expression (100):
ROBO2, NAV2, NKD1, SDK1, GBE1, ANO1, ASPH, SLC5A3, AKAP12, ADGRL2, CDH13, BACE2, WWOX, EEF1A1, SKAP1, SLC2A1, HSP90AA1, RAD51B, PLEC, EXOC4, KIZ, HDAC4, HSPA8, PTPRN2, MRPS6,
NPAS2, FRMD5, ITGB4, CCND1, CD44, AXIN2, VOPP1, FNIP1, MSN, BHLHE40, CBX5, AHNAK, CDK6, POTEF, CHST11, HIVEP2, EIF4G2, LRMDA, ESYT2, TNIK, SLC2A3, MACF1, MYH9, FLNB, IGF1R,
PKM, ACTN1, CMIP, GNPDA1, GULP1, HERC4, MYOF, HNRNPU, OGT, RPL3, MAML2, PCDH9, FAT1, AGPAT5, VEGFA, ZNF704, LPP, FTH1, AIG1, HPCAL1, PDGFA, CADM1, NTSR1, GTF2IRD1, RHOA,
SAMD4A, ITPR3, SRRM2, CSMD3, PTPRJ, P4HA1, PTMA, AGAP1, TBC1D4, FHIT, ZBTB20, TPM3, CLIP2, KRT18, CDKAL1, SPTAN1, CUX1, DSPP, EIF4G1, SEPTIN9, COBL, TEAD1, DNAJC15, HSPH1, CLSTN2

Decreased expression (100):
- GAPDH (glyceraldehyde-3-phosphate dehydrogenase)
- LOC102724023 (glutamine amidotransferase class 1 domain containing 3B)
- EIF1 (eukaryotic translation initiation factor 1)
- GARS1 (glycyl-tRNA synthetase 1)
- IARS1 (isoleucyl-tRNA synthetase 1)
- MORF4L2 (mortality factor 4 like 2)
- TMSB10 (thymosin beta 10)
- TPT1 (tumor protein, translationally-controlled 1)
- LMO7 (LIM domain 7)
- ITPR2 (inositol 1,4,5-trisphosphate receptor type 2)
- RPS24 (ribosomal protein S24)
- SYT1 (synaptotagmin 1)
- EZR (ezrin)
- NAP1L1 (nucleosome assembly protein 1 like 1)
- EGR1 (early growth response 1)
- SLC25A5 (solute carrier family 25 member 5)
- ETNK1 (ethanolamine kinase 1)
- RPS3 (ribosomal protein S3)
- RPL26 (ribosomal protein L26)
- ACTG1 (actin gamma 1)
- GCC2 (GRIP and coiled-coil domain containing 2)
- EIF2S2 (eukaryotic translation initiation factor 2 subunit beta)
- RPL11 (ribosomal protein L11)
- VMP1 (vacuole membrane protein 1)
- ASNS (asparagine synthetase (glutamine-hydrolyzing))
- DIAPH3 (diaphanous related formin 3)
- RPL12 (ribosomal protein L12)
- SERPINE1 (serpin family E member 1)
- ARL6IP1 (ARL6 interacting reticulophagy regulator 1)
- PERP (p53 apoptosis effector related to PMP22)
- PCLO (piccolo presynaptic cytomatrix protein)
- RAD21 (RAD21 cohesin complex component)
- PRRC2C (proline rich coiled-coil 2C)
- RBM39 (RNA binding motif protein 39)
- THOC2 (THO complex subunit 2)
- SEC31A (SEC31 homolog A, COPII component)
- NPM1 (nucleophosmin 1)
- DDX5 (DEAD-box helicase 5)
- SLC7A11 (solute carrier family 7 member 11)
- CCDC82 (coiled-coil domain containing 82)
- HSP90B1 (heat shock protein 90 beta family member 1)
- SMC4 (structural maintenance of chromosomes 4)
- RPS27A (ribosomal protein S27a)
- SPRED2 (sprouty related EVH1 domain containing 2)
- RBM25 (RNA binding motif protein 25)
- VCL (vinculin)
- CALM2 (calmodulin 2)
- RACK1 (receptor for activated C kinase 1)
- TAF1D (TATA-box binding protein associated factor, RNA polymerase I subunit D)
- RPL32 (ribosomal protein L32)
- NCEH1 (neutral cholesterol ester hydrolase 1)
- TAX1BP1 (Tax1 binding protein 1)
- TGFBR2 (transforming growth factor beta receptor 2)
- OXR1 (oxidation resistance 1)
- DUSP6 (dual specificity phosphatase 6)
- RPL23 (ribosomal protein L23)
- FOXP1 (forkhead box P1)
- SVIL (supervillin)
- TMEM123 (transmembrane protein 123)
- EFNB2 (ephrin B2)
- TMEM41B (transmembrane protein 41B)
- RPLP1 (ribosomal protein lateral stalk subunit P1)
- TJP1 (tight junction protein 1)
- RPL35A (ribosomal protein L35a)
- SLC38A2 (solute carrier family 38 member 2)
- RPL9 (ribosomal protein L9)
- RPS4X (ribosomal protein S4 X-linked)
- CTNND1 (catenin delta 1)
- MT2A (metallothionein 2A)
- NF1 (neurofibromin 1)
- RPLP0 (ribosomal protein lateral stalk subunit P0)
- TOP2A (DNA topoisomerase II alpha)
- DCBLD2 (discoidin, CUB and LCCL domain containing 2)
- RPL19 (ribosomal protein L19)
- COPB2 (coat protein complex I subunit beta 2)
- HSPA5 (heat shock protein family A (Hsp70) member 5)
- AKAP9 (A-kinase anchoring protein 9)
- JUN (Jun proto-oncogene, AP-1 transcription factor subunit)
- MYL12B (myosin light chain 12B)
- ACTN4 (actinin alpha 4)
- PIBF1 (progesterone immunomodulatory binding factor 1)
- TOP1 (DNA topoisomerase I)
- MON2 (MON2 regulator of endosome-to-Golgi trafficking)
- NKTR (natural killer cell triggering receptor)
- ZFAND3 (zinc finger AN1-type containing 3)
- MYL12A (myosin light chain 12A)
- PABPC1 (poly(A) binding protein cytoplasmic 1)
- RPL18 (ribosomal protein L18)
- SMURF2 (SMAD specific E3 ubiquitin protein ligase 2)
- NEBL (nebulette)
- RPL36A (ribosomal protein L36a)
- KLF6 (KLF transcription factor 6)
- APBB2 (amyloid beta precursor protein binding family B member 2)
- ANXA2 (annexin A2)
- KHDRBS1 (KH RNA binding domain containing, signal transduction associated 1)
- SPATA13 (spermatogenesis associated 13)
- ANKRD1 (ankyrin repeat domain 1)
- DLG1 (discs large MAGUK scaffold protein 1)
- GOLGA4 (golgin A4)
- H3-3B (H3.3 histone B)
